Organism: Homo sapiens
Source: CM4AI KOLF21J CRISPRi Gene Perturbation Atlas, Harmonizome

Up-regulated genes (204):
ACSL5, ADNP2, AMPD1, ANKRD2, ANKRD40CL, AQP1, AQP8, ARGFX, ARID4B, ARL13A, ARSH, ASB10, ASB11, BHMT2, BIRC7, BLNK, BMPR2, BPIFC, BTNL8, C11orf86, C1orf141, C6, C9orf50, CA6, CATSPER3,
CBY2, CCDC197, CCDC198, CCDC42, CCDC85C, CCL19, CD1C, CD226, CD244, CD300LF, CD80, CEBPA, CFAP299, CLDN16, CLDN22, CLEC3A, CLEC5A, CLRN2, CMA1, CMPK2, COPS4, COX4I2, COXFA4L3, CRYGA, CSH2,
CSNK1D, CSTA, CYP24A1, DEFB131B, DIPK2A, DUXB, ECM1, EMP1, ERN1, FAIM2, FAM187B, FAM229A, FAM90A12, FAM91A1, FBXO39, FCN3, FETUB, FGF16, FGF21, FGF7, FNDC1, FSCN2, FTSJ1, FZD1, GCM1,
GCSAM, GLT6D1, GLYATL1B, GOLGA6B, GPR142, GPR52, GRIA2, H2BW1, H3C3, HES2, HSF4, HTR1B, IFIT1B, IL11, IL12RB1, IL1B, IL21R, IRX5, KLHDC8A, KRABD1, KRTAP4-1, LILRB5, LMOD2, LOC124903372, LOC728743,
LRRC46, LRRC70, LRRK2, LRRN4, LRTM3, LTB4R2, LTF, LY96, LYLDT1, MC5R, MEPE, MOGAT3, MRM1, MS4A7, MSLN, MTTP, MYO1G, MYOC, NCOA3, NECAB1, NHP2, NMI, NOL10, NR1I3, NUB1,
OASL, OC90, OCSTAMP, OR13G1, OR56B2, OR5V1, P2RX2, PAX6, PCDHB12, PCDHB8, PCDHGB2, PCDHGB4, PEAK3, PIWIL1, PKP1, PLGLB1, PLVAP, PNLIPRP1, POM121L2, PON1, POTEC, PPP1R14C, PRSS41, PTGFR, PTGIR,
PTGS1, PTPRC, PYDC5, RAB6D, RBM44, RGS13, RNASE9, RNF13, RNF32, RSPO1, SCAP, SCGN, SERPINB4, SHCBP1L, SHE, SLC36A2, SLC36A3, SMIM23, SNX4, SPDYC, SPDYE8, SPI1, SPINT4, SPMIP11, SPRR2E,
SULT2A1, SYCP1, SYCP2, TEKT2, TFAP2D, TGFBRAP1, TGM4, TLDC2, TMC2, TMEM217, TNFRSF4, TOPAZ1, TRIM15, TRIM77, TTC9B, TUBA3D, ULBP1, URAD, USP28, VMO1, VRTN, VSIR, WASHC5, XPO7, ZDHHC15,
ZDHHC5, ZNF362, ZNF503, ZPLD1

Silenced gene: PROSER3
